Organism: Homo sapiens
Source: Harmonizome dataset Carcinogenome Chemical Perturbation Carcinogenicity Signatures
Set type: small molecule perturbation
Association: gene-small molecule perturbation associations by differential expression of gene following small molecule perturbation
Measurement: gene expression by L1000 assay

Increased expression (19):
- CXCL2 (C-X-C motif chemokine ligand 2)
- AMDHD2 (amidohydrolase domain containing 2)
- CBR3 (carbonyl reductase 3)
- TREM1 (triggering receptor expressed on myeloid cells 1)
- C2CD2 (C2 calcium dependent domain containing 2)
- NOTCH1 (notch receptor 1)
- KCNK1 (potassium two pore domain channel subfamily K member 1)
- PPARG (peroxisome proliferator activated receptor gamma)
- LOC122526780 (uncharacterized LOC122526780)
- LYN (LYN proto-oncogene, Src family tyrosine kinase)
- MAP7 (microtubule associated protein 7)
- NUDT9 (nudix hydrolase 9)
- EPHA3 (EPH receptor A3)
- MAST2 (microtubule associated serine/threonine kinase 2)
- CYCS (cytochrome c, somatic)
- CSK (C-terminal Src kinase)
- PPP1R14B (protein phosphatase 1 regulatory inhibitor subunit 14B)
- PLSCR3 (phospholipid scramblase 3)
- LCN2 (lipocalin 2)

Decreased expression (14):
- TLCD3A (TLC domain containing 3A)
- DNM1L (dynamin 1L)
- LDHD (lactate dehydrogenase D)
- ST6GALNAC2 (ST6 N-acetylgalactosaminide alpha-2,6-sialyltransferase 2)
- PCNA (proliferating cell nuclear antigen)
- CNDP2 (carnosine dipeptidase 2)
- C5 (complement C5)
- CCNB2 (cyclin B2)
- MAPK13 (mitogen-activated protein kinase 13)
- IARS2 (isoleucyl-tRNA synthetase 2, mitochondrial)
- ATP6V1D (ATPase H+ transporting V1 subunit D)
- HSPA4 (heat shock protein family A (Hsp70) member 4)
- BMP4 (bone morphogenetic protein 4)
- PGM1 (phosphoglucomutase 1)

Gene list: CRCGN014_HEPG2_24H:K09
(2s)-2-amino-4-(2-aminophenyl)-4-oxobutanoic acid 20.17 um perturbation at 24 h in HEPG2 (Carcinogenome)
